Gene list: BRD-K61033289_15-Deoxy-?12,14-prostaglandin J2_HCC515_6.0_h_10.0_um
Species: Homo sapiens
Database: Harmonizome dataset LINCS L1000 CMAP Signatures of Differentially Expressed Genes for Small Molecules
Set type: small molecule perturbation
Association: gene-small molecule associations by differential expression of gene following small molecule perturbation
Measurement: gene expression by L1000 assay

Increased expression (42):
GCLC, CTSL, G6PD, ME1, CXCL8, PERP, SPP1, KDM5D, SEL1L3, RPS4Y1, HSPA6, DNAJB1, 1060P11.3, SLC7A11, TXNRD1, HMOX1, HSPA1A, LAPTM5, ABHD4, SERPINB13, NQO1, KRT13, C1QB, MAFB, PIR,
SERPINB2, BAG3, FGFBP1, DDX3Y, FOSL1, AKR1C1, DSG3, TKT, HSPA8, ALDH3A1, TRIM16, CD14, MLLT11, SERPINH1, CD9, DSC2, GCLM

Decreased expression (34):
- SOX4 (SRY-box transcription factor 4)
- SPINK1 (serine peptidase inhibitor Kazal type 1)
- POSTN (periostin)
- LGALS3BP (galectin 3 binding protein)
- AGTR1 (angiotensin II receptor type 1)
- NAV2 (neuron navigator 2)
- MYH10 (myosin heavy chain 10)
- ERAP1 (endoplasmic reticulum aminopeptidase 1)
- FHL1 (four and a half LIM domains 1)
- TLE4 (TLE family member 4, transcriptional corepressor)
- ENC1 (ectodermal-neural cortex 1)
- CXCL2 (C-X-C motif chemokine ligand 2)
- SLC4A4 (solute carrier family 4 member 4)
- AOX1 (aldehyde oxidase 1)
- SEMA3C (semaphorin 3C)
- GATM (glycine amidinotransferase)
- TSPAN8 (tetraspanin 8)
- SFRP1 (secreted frizzled related protein 1)
- ID1 (inhibitor of DNA binding 1)
- PTGDS (prostaglandin D2 synthase)
- APOD (apolipoprotein D)
- STOM (stomatin)
- AREG (amphiregulin)
- HES1 (hes family bHLH transcription factor 1)
- TNS3 (tensin 3)
- ADH1B (alcohol dehydrogenase 1B (class I), beta polypeptide)
- TESC (tescalcin)
- XIST (X inactive specific transcript)
- COL14A1 (collagen type XIV alpha 1 chain)
- TFRC (transferrin receptor)
- TM4SF4 (transmembrane 4 L six family member 4)
- HNMT (histamine N-methyltransferase)
- CFH (complement factor H)
- ACACB (acetyl-CoA carboxylase beta)
